PPP5C
Homo sapiens, Harmonizome dataset LINCS L1000 CMAP CRISPR Knockout Consensus Signatures

protein phosphatase 5, catalytic subunit. This gene encodes a serine/threonine phosphatase which is a member of the protein phosphatase catalytic subunit family. Proteins in this family participate in pathways regulated by reversible phosphorylation at serine and threonine residues; many of these pathways are involved in the regulation of cell growth and differentiation. The product of this gene has been shown to participate in signaling pathways in response to hormones or cellular stress, and elevated levels of this protein may be associated with breast cancer development. Alternative splicing results in multiple transcript variants. [provided by RefSeq, Feb 2011] (NCBI Entrez Gene Database, 5536)

Link: https://ncbi.nlm.nih.gov/gene/5536
Set type: gene perturbation
Association: gene-gene associations by differential expression of gene A following perturbation of gene B
Measurement: gene expression by L1000 assay

Increased expression (250):
SSBP2, ID2, LYZ, SKIC8, ZBTB18, CEACAM6, CEACAM5, CXCR4, GPR183, HBB, POLE2, LEF1, INSIG1, RPS5, DCK, AUTS2, CCNA2, CNPY3, NREP, HMGB2, RPA3, H1-0, DCXR, JCHAIN, GUSBP3,
LCP1, ALDH1A3, SRD5A1, MAD2L1, MSMO1, NUSAP1, METRN, AURKB, TMEM14B, NSL1, CTNNAL1, RAB25, CHEK2, SELENBP1, ANXA5, CHN1, LARS1, DSE, CAPRIN1, CSTA, CTSZ, CKAP2, BIRC5, DHCR7, RNF5,
ASF1A, CKS2, SIRT3, CDK1, APOBEC3G, RAB11A, CHMP6, B3GNT1, ATF1, CAPZA2, SEC23A, MBIP, SAP30, UAP1, SLC6A8, ALDH2, RNASE6, PRDX2, OBI1, HPRT1, OPN3, PCP4, CCR7, ARL6IP1, ACSL5,
ACAT2, CDCA4, FCER1A, RBM3, TBL1XR1, DHRS3, FAM216A, HBD, ITGAE, BANF1, ACADM, MAP2K6, ADI1, RBM34, ZDHHC4, CLEC4A, RACGAP1, COMMD10, EREG, EAPP, AP1AR, PKM, HADHA, AIMP1, MTCH2,
HMBS, KYNU, DERA, ADORA2B, CEP57, GPM6A, PRKRA, CST3, NR1H3, SLC16A1, PAK1IP1, CRLF1, GPR65, PLA2G4A, ATP8A1, GINS1, PPP2R3C, RLIG1, AIMP2, NDUFA5, FEZ2, NFATC3, ATP5PD, RUVBL1, GALNT12,
PLCB1, CASP8, POLE3, TMEM168, ZCCHC10, NEK2, CD302, ODC1, RGS1, PLP2, DLGAP5, RPIA, FBP1, TPD52L2, CETN2, SPC25, PRELID3B, HMGB3, KIF15, DEK, MS4A1, ALAS2, S100P, PAX6, TMA16,
TMEM158, CARHSP1, PPP2R5C, BCL11A, ARPC5, EEF1E1, TPM4, SLC25A46, ERAP1, GTF2A2, GPR18, UBE2N, CEP68, RPS26, LY75, PLEKHF2, GCA, CD58, MMD, KRT19, ABCC3, HIKESHI, PDE2A, SH3YL1, TMEM14A,
DDX18, NUP37, DNAJC15, GTF2H5, GGPS1, THY1, IQGAP2, OIP5, NIPSNAP2, ACTL6A, BLNK, HILPDA, GPM6B, TMEM126B, PUM2, EIF3M, TNFSF13B, EIF1AY, IGFBP2, SELENOP, RHOB, COA3, KIF11, NDUFS4, TLK1,
RPS6KA1, XK, MRS2, CUTC, PLEKHJ1, SASH3, ADH5, AMD1, CRIP2, CYCS, HAT1, SLC37A4, NUDT21, IARS2, TCL1A, EIF2AK2, IL7R, AURKA, SRP9, PPP1CA, ANKRD49, DSN1, SLC2A4RG, MARCHF7, SSBP1,
METTL18, ID1, MRPL20, THYN1, FHL1, MCM6, NUP160, FABP1, ASF1B, CCT5, PPIH, APOA1, SDHAF3, B3GNT2, PEX3, ZNF652, NIP7, PEX2, C1QBP, JPT1, RARRES2, FKBP1B, RAD23B, MOCS2, CD3E

Decreased expression (248):
BAMBI, HMOX1, GNAS, GPNMB, KRT7, TNFSF10, HSPB8, C3, FNDC3B, IFI27, CXCL8, KCNK1, MTUS1, LCN2, JAG1, TNFRSF21, KRT17, CDKN1A, DHRS2, NEAT1, TNFRSF10B, HSPA1A, MAFB, MMP7, PLXND1,
SGK1, ASS1, GLA, KCNJ16, MVP, HSPA2, CFB, SIRPA, KRT23, PIEZO1, KRT14, MXRA5, COL4A5, APOD, CLEC2B, ALAS1, SNRNP70, PLK2, USP9X, LYN, CXCL10, MX1, DNM1L, PLAAT3, CX3CR1,
ALDH1A1, CXCL5, IGF1R, NUAK1, ANKRD11, RELB, MFSD12, TCTA, PLAAT4, NKX2-2, PIR, SUSD6, SNAP25, KLK11, ATF3, COL16A1, PKD1P1, TUBB6, DEPTOR, WWC1, DAPK1, JAK1, IFI44L, SPON2, BMP2,
WARS1, NPEPL1, SCPEP1, RNF167, ADGRG2, HMG20B, SPP1, GABARAPL1, GOLGA8H, WIPI1, KCNJ15, SAMD4A, IER5, SASH1, TPSAB1, IFI6, BRD4, BHLHE41, TIMP2, GPR137B, CAV1, TSPYL5, IFIT1, GATA2, CXCL1,
MAOB, IPO13, HSPA6, MAST4, TNFAIP3, APOL1, CEBPB, PTK2, GDF15, HDLBP, MYOF, TAP1, ADAMTS1, TRIM22, PABPC4, IFIT3, RAB11FIP1, IFI16, KIAA0930, CTSK, SMAD3, FAM110B, OAS3, MLPH, EDN1,
MBOAT7, FAM107A, CLDN1, FOXJ3, MCM2, ADAMTS5, UBR4, SNAI2, LIPG, ZC3HAV1, TRIM29, ACADVL, IGF2R, UPK1B, YBX3, MAP7D1, PODXL, CLIC5, CCND3, NFIB, PLPP2, LAMP3, COL9A2, FBXW7, FN1,
RRAGC, PEG3, NPIPA1, ZNF706, AKR1C1, CTSD, NCOR2, SEC14L1, TMEM140, DDX3X, INPP4B, JUP, WASF3, TRIB1, OSBPL1A, GBP2, LIMCH1, SQSTM1, DPP4, KLK6, MPDZ, INHBA, MLLT11, PLEKHM1, NEBL,
STX4, VLDLR, AKAP8L, CAPN3, IRS1, MYH10, PFN2, TJP2, TBX3, ACOT9, GBP1, SLC18A1, PRAME, TNFRSF1A, BBX, NRCAM, MID1, CDK5RAP3, MYH9, COBL, NCALD, UCHL1, EIF5B, RNF44, RUNX3,
AFF1, GOLGA8A, TFF1, OGT, AP3D1, CNTN1, CASP10, ARHGAP29, SPRED2, GOLGB1, NPDC1, VWF, MITF, IFIT2, SST, NPY1R, RTCA, NPC1, EGR1, PLA1A, BST2, LRRFIP1, FXYD2, EIF6, MSN,
ZRSR2, TGFBR3, DNAJC6, S100A8, PABPC3, KLF6, TNC, TAPBP, LARP1, MAGED1, DNAJC1, VTCN1, TNFAIP2, AHNAK, MAPK8IP3, TENT5A, BMP7, SLC38A1, RSAD2, DDRGK1, SIDT2, SIK1, SPOCK1
